# Eliprodil

Organism: Homo sapiens
Source: Enrichr library LINCS L1000 Chem Pert Consensus Sigs
Set type: genes differentially expressed after treatment with a drug or compound
Resource: https://maayanlab.cloud/sigcom-lincs/#/Download

Up-regulated or higher (248):
FANCI SEMA4C HECA CCL5 LBH AUTS2 DIPK1A HSPA1A HTATIP2 S100A9 PLAAT3 CEP55 RAB13 PRKD3 INPP4A FAR2 RNASET2 GAS6 TSPAN7 IDH2 ITM2C REXO5 FAM107A CANT1 TYMS
WASF1 MXRA7 RPS4Y1 RBM7 DDAH1 NMI ST18 CD9 GGA2 MELK TAP1 NPTX2 CSRP2 MN1 RHOBTB3 STX3 IL7R MAPK1IP1L SORL1 HSPA8 HILPDA SLC6A8 PTPRK ZNF586 KCNJ16
CYFIP2 RUVBL1 SNCA EHD3 RPP38 TSPAN13 TXNDC9 AP3M2 TRIM14 STK38L MCM10 TPPP3 SINHCAF KRT19 SMAD7 RFC5 QPRT LIMCH1 CCNG1 LAMP3 TPST2 PVALB RHOH FMR1 GZMK
SCGB2A1 FGFR1 CCNE2 SH3BGRL HOPX NKG7 SFTPC MYB WFS1 IDO1 SYK FGFR4 STK17A PRKACB IFI16 SLC25A5 HMGN3 CDK18 CHMP4A TBC1D16 PFKP CRIP2 GREM1 CHD1L GYG1
SLC38A1 KRT18 CEACAM6 SCYL3 PLIN2 GPX7 DSG2 PHYH PAX6 BUB3 EFHD1 DLG3 RRAGD ATIC VLDLR ACAT1 CCNE1 AMIGO2 FOLR1 DPYSL3 EVI2A PIP4K2A FLT3 GPM6A LDHB
NOP53 PNMA8A KANK1 TFAP2A POSTN PCNA SALL2 NMRK1 GPNMB NPR3 CDC42EP3 STK26 OBSL1 TRAF5 SERPINI1 ADGRL2 KLRK1 PENK HACD1 PROM1 EPCAM E2F3 ASCL1 TACSTD2 DAXX
IVNS1ABP TRIP6 SPHK1 SLC39A8 NEBL HBB BEX1 LY6E LEPROTL1 DACH1 CPB1 SMYD3 KCTD14 MS4A6A MCUB PSMB9 PHKA1 PODXL ADGRE5 RBM34 FAM13A CNN1 MNAT1 SIRT5 CXCL9
UGP2 SCNN1A LAMP5 NGRN LAP3 CDC7 PCLAF NKAIN1 RRS1 BCL11A GALNT3 RSAD2 LIPT1 THYN1 MBP PLCB4 CTPS1 DHTKD1 SMARCA2 ZSCAN18 DENND2D WFDC2 CACNA2D2 NCALD MYLIP
KIF2A GNAS PTGIS RACGAP1 FCN3 PLEKHB1 KRT7 TMEM243 SDC4 HPRT1 NTRK2 SFTPA2 CCNB1IP1 ENAH GLS2 JCHAIN TPBG PPP1R3C GCNT1 LMO2 B3GNT2 CCL4 HCLS1 CD8A DNAJA1
SULF1 HMGN4 MS4A3 PPA1 KCNS3 PDCD10 GCH1 ERGIC2 FERMT2 CIAPIN1 APOBEC3G TSPAN1 S100A8 TMEM45A GZMB PATZ1 MAD2L1 AXL DKK3 RAB29 NINJ2 ZNF239 HERC5

Down-regulated or lower (244):
OSR2, CLDN15, AVIL, GATA3, CD36, MEOX2, AQP9, CES2, FGF13, EMP1, PRKCA, ACTB, SRSF11, EPB41L3, VPS8, MMP13, AHR, FBN2, GAP43, FLRT3, POLR2J, SNAI2, DKK1, CARHSP1, PLAT,
RNF167, ITGAM, CAMK1, TBL1X, LDB2, DSG3, NEFH, DMXL2, PCK1, TM4SF20, TTN, CDK19, CD302, SLC26A3, COL5A2, TAX1BP3, GULP1, STMN2, IGF2BP3, PLIN3, CPQ, CDH5, PDGFD, SHB, MYL2,
F2RL1, TECR, HOXB6, GLA, SI, ABCC3, FGFBP1, COL15A1, CD14, RTN1, CA3, COCH, CHP1, HSPG2, ELL2, CLU, GRB2, GASK1B, TM4SF4, TNFAIP2, DSC3, ABCA8, ANPEP, MYOT, CAPNS1,
COG7, SCG2, ATP9B, NEFM, SLC75A1, MSX1, PIN1, SLC38A6, CYP7A1, CSAD, JUNB, CHPT1, PDK4, PLSCR4, KLHL41, COL4A5, ACSL1, CPPED1, AKR1B10, LGALS2, ABCA6, DUOX2, CCK, CYP1B1, THBS1,
FCER1A, PDPN, POLR2L, AHNAK, NR4A2, GPATCH8, RAPGEF4, UBL5, CLDN1, PRPH, CSF2RB, PEG3, PSMD2, POLR2I, ITGA6, SGPP1, KRT16, COL1A2, COL3A1, DSC2, ADGRG2, VPS28, MPZ, TIE1, KLHL21,
PPIC, POR, NECTIN3, TXNIP, TMC5, STEAP1, HOXC6, SCEL, RPL36, ABHD2, TGFBR2, CCDC86, ZNF266, EPOR, COQ8A, ASGR1, PEG10, RAB2A, ANKRD10, HLF, IGFBP4, WDR7, GDE1, KLK11, CYP51A1,
CALD1, LAMA4, ANXA11, MAFB, KRT14, TWIST1, FN1, HMG20B, KRT17, COL18A1, SLC1A1, GABRE, PLSCR3, RXRA, NFATC3, SORD, TMEM100, ALDH1A3, MMD, FPR3, NAMPT, PCSK5, NPIPB3, F3, RARRES1,
FLNA, CDKN1A, NUP85, RGCC, ALDH1A1, PER3, DPP4, SMPDL3A, NFKBIA, KIF1B, GOLGA8A, NID2, A2M, NRP1, FBXL12, DPYD, CERS4, GSTT1, TBX3, FABP5, MAGT1, VAPA, ITGB4, SLC7A11, MED24,
DMD, PLAU, NDFIP1, COLEC12, SERPINB4, SCAND1, PLA2G2A, FGB, SPRR1B, PTGER3, ABCG2, FCGBP, PSMD3, DSG1, CYP3A5, CAPN2, SST, CTNNA2, ANXA2, HMGCS1, TGFBI, TMEM164, SV2B, IGFBP6, LAMB1,
MYBPC1, GCNT3, IRS2, KDR, CEBPB, OPN3, CD86, RAB7A, CST3, PI3, BLVRB, ARFGEF2, JPT1, PRPF4, SLC44A4, IDH1, ALCAM, APOBEC3A, BASP1
